# CRCGN015_MCF10A.WT.HP_24H:K03

Organism: Homo sapiens
Source: Harmonizome dataset Carcinogenome Chemical Perturbation Carcinogenicity Signatures
Set type: small molecule perturbation
Association: gene-small molecule perturbation associations by differential expression of gene following small molecule perturbation
Measurement: gene expression by L1000 assay

2,4-dichlorophenol 11.03 um perturbation at 24 h in MCF10A.WT.HP (Carcinogenome)

Increased expression (12):
ADGRE5, STK10, DCUN1D4, PPP1R13B, ADAT1, FIP1L1, ADCY7, SUPV3L1, PRR11, ATP13A2, VMP1, AKT1

Decreased expression (37):
LDHD, TNIP1, HAT1, KIF20A, C2CD5, POLR2I, TKT, S100A8, KIF14, DYNC1I2, DUS4L, NAMPT, LDHB, COG5, BCAP29, PMPCB, DOCK4, SCN5A, ATP11B, PODXL, PLPP3, MAOA, KIZ, NRCAM, CTSZ,
PUS7, HIBCH, GLI1, DNAJC2, CXCL14, SYK, ADORA2A, PLP2, ATP5MF, POLR2J3, S100A12, HIVEP1
